RXRA knockdown 96h HCC515
Homo sapiens, Enrichr library L1000 Kinase and GPCR Perturbations

Set type: genes differentially expressed after knockdown, knockout, mutation or overexpression of the named gene
Resource: https://clue.io/

Up-regulated or higher (300):
AAK1, ACKR2, ACKR5, ADCY6, ADCYAP1R1, AFDN, AGRP, AKAP17A, AKAP5, AKAP6, AKAP8L, ALAD, ARHGAP6, ARSF, ASB4, ASCL3, ASMT, ASMTL-AS1, ATXN7L1, AZGP1P1, BFSP2, BMP6, BMP8A, BOK, BRSK2,
BTN2A2, C22orf46P, CA5BP1, CACNA1B, CACNA2D1, CARS2, CBFA2T2, CC2D1A, CCDC30, CD28, CD2BP2, CDK1, CDK13, CDK3, CEACAM4, CEBPA, CEP250, CHPF2, CLDN11, CNGB1, CNGB3, CNOT3, COG7, COL19A1, COLQ,
COPE, CPN1, CREM, CRX, CRYBG2, CSNK1E, CYTH2, DBT, DGKQ, DHX34, DLGAP2, DNM2, DNMT3L, DOK3, DRD3, DTX2, DTX3, ECE1, ECEL1, EEF1G, EIF2B5, ELL, ELP6, EML2, ENTREP2,
ERC2, ERC2-IT1, ERGIC3, FAM32A, FAS, FASLG, FGF23, FKBP8, FLJ21369, FOXH1, FOXL1, FRMD4A, FRY, GCGR, GCK, GDF11, GDF15, GP9, GPATCH1, GRB10, GRM8, GTPBP2, HABP4, HCRTR1, HEMK1,
HESX1, HLA-DOA, HS3ST3B1, HTR4, HUS1, ID2B, IDUA, IGLV6-57, IL17RC, IL21R, INPP5B, IQSEC2, IRS4, JAK3, KCNV1, KCTD15, KDSR, KEL, KIAA0894, KIAA1549L, KIR2DL2, KIR3DX1, KLRB1, L2HGDH, LARP1,
LARP7, LDAH, LENEP, LIG4, LIMD1, LINC01963, LMO1, LOC100130741, LOC100294145, LONRF3, LYPLA2, MAP2K7, MAP3K13, MARK2, MCF2L-AS1, MFNG, MINDY2, MIR600HG, MKRN1, MSH3, MTMR8, MTNR1A, MUSK, MYC, NDOR1,
NEU2, NOL12, NPHS1, NUDT7, NUS1P3, OSBP2, OTOF, OTUB1, PBXIP1, PCDHGA1, PCID2, PDE3A, PDE7B, PDGFA, PECR, PGS1, PHC3, PHF24, PIN1P1, PIN4, PKDREJ, PMS2P2, POLDIP3, PPARD, PPP1R37,
PPP2R5A, PPP4R4, PRDM8, PRKAA2, PRKAR1B, PRKCSH, PRKD1, PRKN, PROS1, PRUNE1, PSMD9, RAB11B, RAB3B, RAB4B, RABGAP1, RAN, RASSF8, RBBP9, REPS1, RFPL3, RFX1, RNF126P1, RNF24, RPL13A, RPL18,
RPL24, RPL28, RPL3, RPL7, RPL7A, RPL9, RPLP1, RPS15, RPS16, RPS20, RPS27, RPS28, RPS29, RPS3A, RPS4X, RPS7, SCN10A, SCRN3, SDHB, SESN1, SGSM3, SHMT1, SIGLEC8, SIN3B, SLC22A17,
SLC25A22, SLC37A4, SLC6A9, SLCO1C1, SMARCD1, SND1, SNTB2, SPTLC2, SSTR1, ST8SIA2, STAM2, SUGP2, SYF2, SYT12, TAAR3P, TAF7L, TBC1D2B, TBX1, TBX2, TCF12, TEP1, TIMM50, TMC6, TMC7, TNNI3K,
TOM1L2, TP63, TPT1, TRAV8-3, TSPY1, TUB, TUFM, TUSC2, USP5, VAC14, VN1R1, VPS53, WDR59, WDTC1, WIZ, WNT1, YIPF6, YY2, ZC3H13, ZER1, ZFTRAF1, ZKSCAN5, ZMIZ2, ZNF112, ZNF134,
ZNF143, ZNF154, ZNF197, ZNF208, ZNF222, ZNF224, ZNF227, ZNF235, ZNF274, ZNF276, ZNF3, ZNF302, ZNF335, ZNF358, ZNF419, ZNF460, ZNF484, ZNF550, ZNF586, ZNF614, ZNF667, ZNF671, ZNF778, ZNF79, ZNRF4

Down-regulated or lower (300):
ABCC6, ACADS, ACR, ADAM18, ADCK2, ADGRL1, AFF2, AGGF1, ANKRD36, APBA1, ASCC1, ATR, ATRX, AVP, BAZ2A, BIRC5, BMS1, BORCS6, BRAP, BUB1, C14orf93, CABP5, CACNA1G, CAMKK2, CARF,
CASKIN2, CATSPERB, CBL, CBLB, CCDC57, CCDC85B, CCHCR1, CCNA2, CCNB1, CDC25C, CDC45, CDC7, CDC73, CDK12, CDK6, CDKN2A-AS1, CENPM, CENPO, CEP290, CEP97, CHAF1B, CHD2, CHRM2, CHRNA10, CLASP2,
CLBA1, CLSTN1, CLTCL1, COG4, COL4A1, COPS8, CPAP, CPNE6, CRHR1, CRYBB2P1, CRYGC, CT55, CYCS, CYP2U1, DCTN2, DDO, DDX52, DHX57, DHX58, DIAPH2-AS1, DKFZP434A062, DNAH2, DNM1, DNPEP, DOCK5,
DOHH, DUS2, DUSP14, E2F1, ECE2, ECH1, EIF3A, EIF4G2, ELOVL5, EMX1, ERCC2, ESS2, FAAP100, FAM182A, FAM204A, FAM66D, FAM90A1, FBXO22, FFAR3, FLJ11292, FMO6P, FOXP3, GABRA6, GAS2L1, GCNT4,
GFM1, GJA9, GNAT1, GNPTAB, GRK1, GRK4, GRM6, GTF2H4, GTF3C2, H2BC13, H2BC15, H4C1, HAUS5, HCG4B, HIVEP3, HNF1A, HOXD12, HR, HRH3, HTR1E, HTR7, IFNA10, IL21, INPP4A, IQCH,
ITPK1, JPH2, KCNC4, KCND1, KIAA0087, KIAA0509, KIAA1654, KLHDC4, KLHL35, KPNB1, KRT35, KRT37, KRT38, KRTAP2-4, LCOR, LCT, LOC100287483, LRCH1, LRP10, LRP5L, MAP6D1, MAP7D3, MATCAP2, MC2R, MC5R,
MIS18BP1, MON2, MOS, MPP3, MRE11, MRM1, MRTFA, MTMR10, MTOR, MTSS2, MYCNOS, MYRF, NCLN, NCOR2, NDUFAF5, NDUFS3, NEIL3, NF2, NGDN, NHERF4, NKX6-1, NMBR, NME8, NOP14-AS1, NOX3,
NPHP4, NRAS, OCLM, OR10H2, OR11A1, OR1A2, OR1E1, OR2B2, OR2B6, OR2F2, OR2S2, OR7E19P, OSGIN2, OTUB2, OXCT2, PAXBP1, PCDHA2, PCDHB17P, PDX1, PDXK, PFKFB2, PHF3, PKD2L2, PKMYT1, PLK4,
POGK, PPARA, PRIM1, PRKCE, PRPS1L1, PRRG3, PSMC3IP, PTGER3, PTGS2, PTPN22, PTPRC, PTPRJ, PYHIN1, QPCTL, QTRT2, RABGGTA, RAD51, RFC1, RGP1, RHOA, RNF185, RNF31, ROCK1, RPIA, RPL21,
RPL39, RPS23, RRP1, RS1, RSRC1, RTEL1, RTN2, SAA3P, SDK2, SEMA4F, SEMA6C, SH2D1A, SH3GL3, SIKE1, SIPA1L3, SLC14A2, SLC25A30, SLC2A11, SLC35F5, SLC8B1, SLC9A5, SMC3, SMPD3, SNTG2, SOX1,
SOX30, SP2, SPANXC, SPIDR, SPINT3, SRBD1, STAMBP, STEEP1, STK38, STK4, STMN1, TAAR2, TADA2A, TAS2R16, TECTA, TEDC2, TFIP11, TIMELESS, TIMM17A, TIMM8A, TLL2, TRGV5, TRHR, TRMO, TRPC5,
TSN, TTC31, TXNRD3, USH2A, USP22, USP29, VAV1, VHL, VPS33B, WNT3, XCR1, XRCC4, XYLB, ZBTB1, ZNF157, ZNF205-AS1, ZNF221, ZNF236, ZNF280A, ZNF287, ZNF473, ZNF518A, ZNF639, ZNF839, ZP2
